Gene list: Hek293T Overexpressing Tet1-Fl Tet1-Alt GSE93619 1
Species: Homo sapiens
Database: Enrichr library RNAseq Automatic GEO Signatures Human
Study: GSE93619
Set type: genes differentially expressed between conditions of a GEO RNA-seq study

Up-regulated or higher (250):
MYCL, SCAND1, RAB4B-EGLN2, JUND, SCG5, FO538757.1, BEGAIN, ENDOG, FRG2B, MIF, TUBB3, ENO1P1, H3C14, SPTLC1P1, LAGE3, TMEFF1, H2AC25, CLDND2, CTB-63M22.1, DHRS2, TM6SF2, FZD8, KRTAP19-1, TMX2-CTNND1, FAM229A,
H2AC20, NDUFV2P1, RP11-432B6.3, FTL, METTL26, RSPH10B2, SHLD2P3, ACTG1P17, SLC7A5P1, GPR75-ASB3, FOXD4L6, COX6A1P2, HAGHL, H2BC12L, RPL12P38, SLC26A11, ZSCAN10, EEF1A1P38, TMEM160, ENO4, FBXW5, KIF12, ERF, PCDHGB8P, RP11-514O12.4,
PGLS, UNC93B1, BBC3, RP11-203F10.6, H2AC4, DAPK3, HTR3B, PRR5-ARHGAP8, CTD-3138B18.4, H2BC7, FBXL19, PEDS1-UBE2V1, H2BC13, OAF, FAM171A2, LMF2, TEDC1, C1QL4, ADAT3, IER5L, CACTIN, NRTN, HCG4P5, H2BP1, MAFA,
CHTF18, MTCL3, TET1, REPIN1, CCDC85B, DNAH17, CH507-42P11.8, RP13-726E6.2, FAM43A, IRX3, MESP1, ZFTRAF1, ISCA1P1, SAMD11, ARRB2, AL021546.6, H2AX, HMX1, RP11-697E2.6, TMEM151A, CHAC1, PLEKHA7, CH17-258A22.4, PITX1, AC009133.22,
RP11-977G19.10, TELO2, FBXL15, ZNF787, RP11-293I14.2, TBC1D3K, PAQR6, CEBPB, TPST2, GPR137B, OGFR, CREB3, GSC, MRPL41, CBARP, CTU1, HES4, RP11-146B14.1, EPOP, EXD3, RPUSD1, MEX3D, DDT, ZNF316, XXBAC-BPG246D15.9,
PPP1R15A, LAMB4, RHBDL1, H3C15, BCAR1, DDIT4, DNAH3, RPSA2, C19orf81, VASN, NPM1P33, TYMP, CR848007.2, CLIC3, MRPL4, PCDHB2, MFSD11, HMGN2P31, TEDC2, DIPK1B, IER2, NRARP, RNF126, SESN2, NUDT8,
H2AC14, RPRML, NEURL2, H2BC18, CDX2, GMEB2, CSNK1G2, DDIT3, VPS51, TIGD5, ADRA2C, CCDC102A, MIB2, AC096949.1, ZNF837, VGF, PCSK1N, CCR10, RP11-96L14.7, CYBA, POLRMT, STK11, CTF1, RAB26, FBN3,
TMUB1, SRP9P1, SLC44A3, SIPA1, COL9A2, PLPPR3, AC006538.4, JAG2, ABHD17A, ZNF771, GADD45G, RP11-3J10.7, ZNF80, ABCD1, ENAM, GBP1, LRP3, AJM1, SLX1B, RIMBP3B, TRIM67, SLC2A3P1, LIMD2, COX11P1, RP11-613M10.8,
H2BP2, H2AC21, AL513122.2, NKX6-1, NR2F6, ACOT2, CTC-273B12.7, UBALD1, NOXA1, TRIM55, ISL2, CXCL2, BMPER, SEMA6B, FAAP100, GGN, HSPB8, KMT5C, TICAM2, H1-10, CFD, TRABD, AC023271.1, DOHH, NDUFAF3,
B3GALT6, OSGIN1, H2AC19, AGAP12P, TPH2, RP11-371A22.1, XRCC6P1, CTD-2514C3.1, DHRS4L1, RASSF7, FOXF2, IRF2BP1, REX1BD, JSRP1, ATF3, SHB, SOWAHD, RBM42, TLX2, ZBTB45P2, H2BC21, PDF, PIM3, GTF2IP1, AC006014.7

Down-regulated or lower (250):
AC004076.7 AC009060.2 AC010970.2 AC090498.1 AC243734.1 ADAMTS6 AGBL3 AGL AK9 AL023875.1 AL358852.1 AL365202.1 ANKRD20A4P AP000295.9 AP002962.1 AP4S1 ARHGAP19-SLIT1 ARL2-SNX15 ASAH1 ASPHD1 ATP1B2 ATP23 ATP5F1EP2 ATP6V1G2 ATP6V1G2-DDX39B
ATPSCKMT AXL BICC1 BMP5 BMS1P3 BP-21201H5.1 BTBD9 C2CD4A C6orf132 CATSPERD CCL28 CCR4 CD47 CEBPZOS CFAP206 CIDECP1 CLEC4A CLK1 CLLU1 CNN2P4 CTC-281F24.3 CTD-2192J16.24 CTD-2651B20.5 CYP2B6 DASS-161H22.6
DENND1B DNAI4 DNAJB7 DNAJC25 DOK6 DYNLT2 EEF1A1P29 EIF2S2P4 EIF3FP1 ERICH2 ESCO2 ETNK1 FAM111B FAM149B1 FAM156B FAR2P2 FBXO30 FBXW10B FCGR2A FGF23 FPR1 GABRA3 GAGE13 GLIPR1 GOLGA6A
GPM6A GRAMD1C GSDMD GTF2IP4 GTF2IRD2 H2BW2 HEPACAM HIBCH HNRNPCP6 HTR2B HYPK INMT-MINDY4 INTS6 ITGAD ITIH4 KCNRG KIAA0825 KITLG KLHL27 KLLN LCA5L LIG4 LIPC LMOD3 LPAR6
LRIF1 LRRC19 LRRC25 LRRC37BP1 LYZ MAK MIER3 MINDY2 MSANTD3-TMEFF1 MSMP MTCP1 MTHFS MTRNR2L1 MTRNR2L10 MTRNR2L12 MTRNR2L4 MTRNR2L6 MTRNR2L8 MYOZ3 NCALD NHLH1 NIPA1 NKAIN2 NLGN1 NPM1P40
NT5E NXNL2 OR7E94P OTUD7A PACRGL PCDHGA10 PFN1P8 PHKA1P1 PKMP1 PLA2G4B PLA2G5 POU2F3 PRH1 PRKAA2 PRKG2 PRRG3 PRSS36 PSG2 PSPC1P2 PTPRO PUS10 RAD9B RBM12B RGPD6 RHEBP2
RO60 RORA RP1-274L7.4 RP11-108K14.8 RP11-1280N14.3 RP11-1415C14.4 RP11-195B21.3 RP11-217O12.1 RP11-261B23.1 RP11-27I1.4 RP11-295K3.1 RP11-320L11.2 RP11-325O24.5 RP11-362F19.2 RP11-364B6.2 RP11-382D8.5 RP11-38O23.4 RP11-446E24.4 RP11-44M6.3 RP11-466F5.6 RP11-48B14.1 RP11-497H16.7 RP11-561B11.2 RP11-567G24.1 RP11-673E1.3
RP11-927P21.5 RP11-99A14.1 RP3-499B10.3 RP4-569D19.5 RP4-635E18.9 RP5-1022E24.6 RP5-1099D15.1 RP5-994D16.11 RPL24P2 RPL3P6 RPL3P7 RPL5P9 RPL7AP11 RPS18P12 RPSAP12 RPSAP48 RSPH4A RUBCNL SCN9A SERF1A SERPINE3 SERPINI1 SF3A3P1 SH2D6 SHISAL2A
SIK1 SINHCAFP3 SLC16A5 SMIM11 SMLR1 SNX10 SOCS4 SPRED1 SREK1IP1 SRGAP2D STC1 SUDS3P1 SYCP1 TAF1B TAMM41 TAS2R13 TAS2R14 TBC1D3L TF THUMPD2 TIPIN TLCD4-RWDD3 TLR1 TMEM106B TMEM168
TMEM64 TMPRSS12 TP53AIP1 TPH1 TTLL13 UBE2V1 USPL1 WBP1LP2 WNT16 XIAP YWHAQP5 ZC3H8 ZNF100 ZNF14 ZNF256 ZNF285 ZNF30 ZNF419 ZNF441 ZNF708 ZNF709 ZNF724 ZNF8-ERVK3-1 ZNG1E ZPR1
